Silenced gene: ZNF415
Species: Homo sapiens
Database: CM4AI KOLF21J CRISPRi Gene Perturbation Atlas, Harmonizome

Up-regulated genes (221):
A2ML1, A3GALT2, ADAMTS7, ADAP2, ADGRF4, ADGRL4, AGTR1, AKR7L, ANKRD2, APOBEC2, AQP9, ARFGEF2, ARL13A, AVPR1B, BCO1, BLID, BNIP5, BOLA2, BTG3, C10orf53, C6, C8orf89, C9orf152, CA7, CACNG3,
CALML6, CAMK2B, CAPZA2, CASP4, CCAR1, CCDC185, CCNO, CD6, CD80, CD83, CDC20B, CDH26, CEP15, CEP295, CHKA, CHORDC1, CISH, CLDN9, CLEC2A, CNTF, CNTN6, COPS9, CPHXL2, CRX, CRYGA,
CSN1S1, CXCL16, CXCL17, CYP2E1, DCBLD2, DEFB108B, DIRAS3, DLX5, DNAJB13, DNAJC18, DUOXA1, EDDM3A, EGR2, ENTPD8, EOLA1, F2, FAM181B, FAM186A, FAT3, FFAR4, FGF7, FNDC9, FOXP1, FSHR, FUT6,
GABRA4, GALNTL5, GK5, GLB1L, GPR4, GPR75, GPX2, GRIA2, HGD, HHEX, HORMAD1, HOXC13, IFIT2, IFNL4, IL12RB1, INHBA, INHBC, ITGB3, ITGB7, ITIH2, KCNN4, KIF4B, KLRF1, KRTAP4-9, LAMP3,
LANCL3, LCN1, LINGO4, LIPF, LRRC14B, LRTM3, LY6G5C, MAB21L1, MAEL, MAU2, MBTPS2, MEIOSIN, MFNG, MIB1, MKX, MLF1, MSH4, MTTP, MYADML2, MYEOV, MYLK2, MYO9B, NR4A3, NXPE1, OCM2,
ODAPH, OR10X1, OR2J3, OR8J2, ORAI1, OTOP3, PARP11, PCDHB11, PDIA2, PENK, PF4V1, PHACTR2, PHRF1, PLCD4, PLEK2, PLPP4, PLPPR1, PRDM15, PRG2, PRKD2, PRPSAP2, PSG1, PSMD4, PTH2, PTPRG,
RANBP17, RCC1, RCC2, RELCH, REP15, RIMBP2, ROBO2, ROR2, RSPH4A, S100B, SBSN, SCGB3A1, SCNN1G, SEPTIN6, SERPINA12, SGMS1, SHISA8, SIGLEC11, SLC22A7, SLC25A34, SMAD1, SNX2, SOAT2, SOX2, SP7,
SPATA31E1, SSTR4, SSX2IP, ST6GALNAC2, STAB1, STPG3, STT3A, SYCP2, TAF9B, TAS2R19, TAS2R41, TBC1D19, TEKT5, TEX52, TG, TKTL1, TLR1, TM4SF19, TMA7B, TMEM121, TMEM121B, TMEM242, TNFRSF17, TNFRSF9, TNFSF15,
TOE1, TP53AIP1, TPPP2, TRIM77, TSLP, TWIST1, TYK2, UBAC1, UFSP1, ULBP1, UNC5D, UROC1, UTS2R, VN1R1, VSTM2B, VSX1, ZAR1, ZBTB20, ZMAT2, ZNF396, ZNF835
